Gene list: Donor T-Cells Day Bmt GSE144588 5
Species: Mus musculus
Database: Enrichr library RNAseq Automatic GEO Signatures Mouse
Study: GSE144588
Set type: genes differentially expressed between conditions of a GEO RNA-seq study

Up-regulated or higher (250):
Uhrf1, Plek, E2f2, Sapcd2, Atp2b4, Knl1, Ezh2, Cit, Diaph3, Hk2, H2bc15, Nek2, Plp2, Ncapg, Ildr1, Irf8, Prf1, Srgap3, H3c3, Nsd2, Pdcd1, Ifitm2, Cdc6, Cdca3, Galnt3,
H2ac11, Xdh, H2ac8, Syk, Crmp1, Itga1, 2610318N02Rik, Gna15, Ckap2, Lag3, Rbm47, Cbfa2t3, Foxm1, Kif2c, Cdca2, Cdc45, Prdm1, Serpinb9, H2bc8, Dlgap5, Asns, Kif22, Ect2, Ptms, Cip2a,
Lig1, Epha3, Clic4, Kif15, Paqr4, Il12rb1, Ifitm1, Entpd1, Dsp, Plxdc1, Gzma, Adamts14, Cenpa, Ptpn13, Serpina3f, Gcnt1, Icos, Atf6, H3c8, Palm, H4c12, Il1rl1, Gpc1, Kif14, Arhgap11a,
Ifitm3, Cdk1, Ptprj, Vim, Chst11, Ccdc50, Stk32c, Gzmb, Hip1, H1f5, Myo1f, Pif1, Mybl2, H2ac10, Casp3, Il18rap, Arsb, Gzmk, Cx3cr1, Ly6a, Mis18bp1, Pclaf, Sema7a, Cdc20, Ckap2l,
Ska3, Serpinb6b, Tmem163, Ccnf, Fes, Niban2, Slc43a3, Irak3, Hip1r, Ncaph, Kif4, Cdca5, Cdc25c, Ajuba, Bhlhe40, Mcm10, Asf1b, H2ac15, Bub1b, Top2a, Gnptab, Myadm, Pik3r6, Tbx21, H3c15,
Adrb1, Alcam, Stx11, Smpdl3b, Lgals1, Tbc1d2, Hmmr, Fkbp5, Dab2ip, H3c13, Anxa2, H2bc3, Il12rb2, Bspry, Sytl3, Racgap1, H2bc14, Rad54l, Zdhhc2, Lamc1, Dusp5, Prr11, Serpina3g, Epas1, S100a4,
Slco4a1, Emp1, Chsy1, Hells, Aspm, Cep55, H3c6, H2ac4, Kntc1, Ybx3, H3c2, Stom, Apobr, H3c11, Adap1, Ccnb1, Slamf7, Hmgb2, Kif11, H2-Ab1, H2bc12, Espl1, Ube2c, H2ax, St14,
HIST1H2AP, Cenpe, Stil, Ehd4, Kcnk5, Plk1, Il18r1, Rap1gap2, Nuf2, Aurkb, Csf1, Nrgn, Zbtb32, Ggt1, Prr5, Ncapg2, H1f3, Tbkbp1, Bub1, H3c4, Popdc2, H2bc7, H4c6, Tjp2, Adam8,
Tspan2, Tacc3, Havcr2, Gas7, H2bc11, Birc5, Osbpl3, Nusap1, Itpripl2, Fhl2, Kif20a, Litaf, Pmaip1, H2bc9, Pik3ap1, Kpna2, Lgals3, Tpx2, Tigit, Lmnb1, Dapk2, Themis2, Anln, E2f8, Rad54b,
Ccna2, S100a6, Incenp, Ncald, Mki67, Coro2a, Rrm2, Ptpn3, Gm13237, Smc2, Parpbp, H4c11, Spock2, Id2, Gpr55, Lrrk1, Runx2, Ccnb2, Efhd2, Spag5, Prc1, Tk1, Cdca8, Dgkh, Mapre2

Down-regulated or lower (250):
2510009E07Rik, Abca1, Abcg1, Abi3, Abtb3, Acsl3, Actn1, Acvr1b, Acvrl1, Adcy6, Adgrb2, Adh1, Afap1, Aff3, Akt3, Aldh6a1, Als2cl, Amigo2, Ampd1, Ampd3, Arhgap20, Arhgap29, Arhgap5, Arhgef11, Arl4c,
Arrb1, Art4, Atp1b1, Bach2, Basp1, BC106179, Bcl9, Bmyc, Btg1, Cacna2d4, Camsap2, Card6, Ccnd2, Ccr7, Cd2ap, Chst15, Cnksr3, Cnn3, Cnr2, Crebl2, Crim1, Csrnp2, Cul9, Cxxc5, Cyp2d22,
Cyp4f13, Cyth3, Dag1, Dapk1, Dapl1, Dbp, Ddx60, Dlg4, Dntt, Dstyk, Dyrk2, Dzip1, Enc1, Epb41l1, Ephb6, Ephx1, Espn, Fam78a, Fbxo32, Foxo1, Foxp1, Frmd6, G430095P16Rik, Gabrr2, Galnt10,
Ggt5, Gm1043, Gpr146, Gprasp1, Gprc5b, H2-Ob, Hsdl1, Ifi213, Ifngr2, Ift80, Igf1r, Igfbp4, Igsf23, Igsf9, Il4ra, Il6ra, Il6st, Inpp5f, Insr, Irf2bpl, Irf6, Irs2, Itgae, Jmy, Jrk,
Kcna2, Kcnh2, Kcnh3, Kdm4b, Kdm5b, Kdm6b, Kif1b, Klhl3, Ksr2, Ldhb, Ldlrad4, Ldlrap1, Lef1, Lrig1, Lrrc32, Lrrc75b, Lta, Lypd6b, Lyzl4, Maml3, Map3k14, Mex3b, Mgrn1, Mgst2, Mical3,
Mmp15, Mtss1, Mturn, Mylip, Myo10, Nacc2, Nckap5l, Nedd4l, Nfix, Nr1d2, Nsg2, Otud1, P2rx4, Pacsin1, Pakap, Pard6g, Parp8, Patj, Pde4b, Pde4d, Pdk1, Pdk2, Pdlim4, Phf21a, Pik3ip1,
Plcb2, Plekha1, Pmepa1, Ppp1r13b, Ppp1r3f, Prpf40b, Ptk2, Ptprm, Qser1, Rab3ip, Rab6b, Ralgps2, Ramp1, Rapgef4, Rarg, Rasgrf2, Rasgrp1, Rflnb, Rgmb, Rnf122, Rnf144a, Rnf32, Rps6ka2, Sall2, Satb1,
Scmh1, Scml4, Sele, Selenop, Sell, Sema4b, Sesn1, Sgk3, Sh3bp5, Sh3pxd2a, Siah1a, Sipa1l2, Ski, Slc12a7, Slc14a1, Slc16a5, Slc25a23, Slc27a6, Slc28a2b, Slc49a4, Slc6a19, Slfn8, Smad1, Smad7, Sorcs2,
Sox4, Sp6, Spsb1, St8sia1, St8sia6, Stard5, Stx1a, Syde1, Taf4b, Tanc1, Tbc1d16, Tcf7, Tdrp, Tet1, Tgfbr3, Tgtp1, Thada, Thra, Timp2, Tlr12, Tlr7, Tmem108, Tmie, Trat1, Trdc,
Trdv2-2, Treml2, Trib2, Trim30c, Trio, Tspan32, Tspan9, Ttc28, Ttc3, Usp28, Vipr1, Whrn, Xkrx, Xpc, Zbtb10, Zbtb18, Zbtb4, Zfp354c, Zfp36l1, Zfp395, Zfp831, Zhx2, Znrf1, Znrf3, Zscan2
